Organism: Homo sapiens
Source: Harmonizome dataset NIBR DRUG-seq U2OS MoA Box Gene Expression Profiles
Set type: drug perturbation
Association: gene-drug perturbation associations by differential expression of gene following drug perturbation
Measurement: gene expression by RNA-seq

Increased expression (71):
KISS1, MMP9, RPLP1, ATP6V0B, TGM2, TIMP1, RPLP2, MT2A, RPLP0, HMGA1, HDAC5, MYL6, RPS16, ROMO1, RPL35, SAA2, UBA52, RPS28, ARPC1B, RPS5, SELENOM, FAU, CD59, HRNR, TRAP1,
MFSD2B, RPS21, USH1C, CD63, NPC2, MYL2, SCG5, TNFRSF12A, TM4SF1, ITGB5, RPS29, NNMT, TIMM8B, SLC25A37, SSR4, RPS17, ITPA, EFHD2, RPL30, CIB1, SYTL3, RPL19, RPL18A, DPM3, SNRPD2,
FKBP1A, GUK1, CSF3, IFITM3, GSTO1, DAD1, RANGAP1, ZNRD2, RPS10, RPL27A, ALPL, PFN1, ID3, RPL28, DRC4, TSTD1, BIK, CATSPER1, LGALS1, SLAMF9, RNASE1

Decreased expression (92):
- TMSB4X (thymosin beta 4 X-linked)
- TPM1 (tropomyosin 1)
- S100A10 (S100 calcium binding protein A10)
- KRT75 (keratin 75)
- KRT17 (keratin 17)
- GSTM4 (glutathione S-transferase mu 4)
- PDLIM1 (PDZ and LIM domain 1)
- MAGED1 (MAGE family member D1)
- TAGLN (transgelin)
- MDK (midkine)
- CLU (clusterin)
- CRABP2 (cellular retinoic acid binding protein 2)
- SPARC (secreted protein acidic and cysteine rich)
- MARCKSL1 (MARCKS like 1)
- CPA4 (carboxypeptidase A4)
- REXO2 (RNA exonuclease 2)
- PFDN1 (prefoldin subunit 1)
- FSCN1 (fascin actin-bundling protein 1)
- COL1A1 (collagen type I alpha 1 chain)
- SSC4D (scavenger receptor cysteine rich family member with 4 domains)
- UBL4A (ubiquitin like 4A)
- EDN2 (endothelin 2)
- CAVIN1 (caveolae associated protein 1)
- CALB2 (calbindin 2)
- FKBP4 (FKBP prolyl isomerase 4)
- OLFML3 (olfactomedin like 3)
- PDLIM7 (PDZ and LIM domain 7)
- SH3BP5 (SH3 domain binding protein 5)
- SNAPC1 (small nuclear RNA activating complex polypeptide 1)
- TMEM37 (transmembrane protein 37)
- MCAM (melanoma cell adhesion molecule)
- PKIB (cAMP-dependent protein kinase inhibitor beta)
- EHD2 (EH domain containing 2)
- C1QTNF12 (C1q and TNF related 12)
- MTHFD2 (methylenetetrahydrofolate dehydrogenase (NADP+ dependent) 2, methenyltetrahydrofolate cyclohydrolase)
- IGSF9 (immunoglobulin superfamily member 9)
- MAGED4B (MAGE family member D4B)
- ANKRD2 (ankyrin repeat domain 2)
- ACTG1 (actin gamma 1)
- LOXL1 (lysyl oxidase like 1)
- FOXO6 (forkhead box O6)
- GPT2 (glutamic--pyruvic transaminase 2)
- APLP1 (amyloid beta precursor like protein 1)
- HSPB1 (heat shock protein family B (small) member 1)
- FTL (ferritin light chain)
- METRNL (meteorin like, glial cell differentiation regulator)
- ADGRG1 (adhesion G protein-coupled receptor G1)
- GLIPR2 (GLI pathogenesis related 2)
- AKIP1 (A-kinase interacting protein 1)
- RRM2 (ribonucleotide reductase regulatory subunit M2)
- TADA3 (transcriptional adaptor 3)
- TIMP3 (TIMP metallopeptidase inhibitor 3)
- SERPINH1 (serpin family H member 1)
- KRT80 (keratin 80)
- FSTL1 (follistatin like 1)
- ESYT1 (extended synaptotagmin 1)
- SELENOW (selenoprotein W)
- ZC3H18 (zinc finger CCCH-type containing 18)
- GP6 (glycoprotein VI platelet)
- JUN (Jun proto-oncogene, AP-1 transcription factor subunit)
- RAB7B (RAB7B, member RAS oncogene family)
- TRIM58 (tripartite motif containing 58)
- NPPB (natriuretic peptide B)
- DNMT1 (DNA methyltransferase 1)
- MAGEA8 (MAGE family member A8)
- P4HA2 (prolyl 4-hydroxylase subunit alpha 2)
- HAX1 (HCLS1 associated protein X-1)
- NCOA4 (nuclear receptor coactivator 4)
- SETD3 (SET domain containing 3, actin N3(tau)-histidine methyltransferase)
- PHLDA2 (pleckstrin homology like domain family A member 2)
- CNN1 (calponin 1)
- NEFL (neurofilament light chain)
- CLIC3 (CLIC family member 3)
- CRLF1 (cytokine receptor like factor 1)
- CLPTM1L (CLPTM1 like)
- GTF2F1 (general transcription factor IIF subunit 1)
- DALRD3 (DALR anticodon binding domain containing 3)
- MRPL37 (mitochondrial ribosomal protein L37)
- DUSP12 (dual specificity phosphatase 12)
- TUFT1 (tuftelin 1)
- COL16A1 (collagen type XVI alpha 1 chain)
- CERCAM (cerebral endothelial cell adhesion molecule)
- CXCL14 (C-X-C motif chemokine ligand 14)
- RTL8C (retrotransposon Gag like 8C)
- TAGLN2 (transgelin 2)
- RHOA (ras homolog family member A)
- HNRNPAB (heterogeneous nuclear ribonucleoprotein A/B)
- TINAGL1 (tubulointerstitial nephritis antigen like 1)
- IGFBP6 (insulin like growth factor binding protein 6)
- PLEKHG3 (pleckstrin homology and RhoGEF domain containing G3)
- DNAJB1 (DnaJ heat shock protein family (Hsp40) member B1)
- TLCD3A (TLC domain containing 3A)

Gene set: AA-76-VE74_10uM
Dose=10uM, SK&F 105809, Lipoxygenase Inhibitors;Cyclooxygenase (COX) Inhibitors;Non-Steroidal Antiinflammatory Drugs targeting ALOX5, PTGS1, PTGS2 (Novartis, 129725)
Link: https://pubchem.ncbi.nlm.nih.gov/compound/129725
